Set: BRD-K71184289
Species: Homo sapiens
Database: Harmonizome dataset LINCS L1000 CMAP Chemical Perturbation Consensus Signatures
Set type: small molecule perturbation
Association: gene-small molecule associations by differential expression of gene following small molecule perturbation
Measurement: gene expression by L1000 assay

Increased expression (344):
RPL23AP7, SOCS5, ZFX, ARHGAP12, SNX16, ZNF518A, C9orf40, ANAPC13, NRAS, ZNF410, SLC30A10, YRDC, DCAF17, ZNF292, ZNF639, RRP15, SMC5, TMEM267, EIF2B1, FERRY3, SEC22A, SUB1, MAP4K3, EIF4E, KRT10,
QTMAN, EMC8, ZNF197, E2F6, INTS3, EXOG, GPN1, SUV39H2, GRWD1, DTWD1, TRPC1, DCK, TTC33, TMA16, GUF1, HEATR3, CENPQ, TRMT13, KIN, MBTPS1, PCNX4, APOBEC3B, POLR3F, ZNF107, PPP4R3B,
GOLT1B, MARCHF7, BAG5, FUBP3, TIMM8A, RCOR3, MED21, TMEM38B, CCNT2, DGKI, NACA2, FAM204A, BRIX1, MRPL36, ZNF493, STAM2, TMED7, GLMN, KPNA5, MCF2L2, MAPK6, MAK16, PALS1, RBL1, ADGRL4,
ZNF484, IL26, CEP290, APC, ZNF143, HIF1A, NIN, STRN3, NCKAP1, FZD7, ERCC8, TAF1B, ZNF236, MORF4L1, DENR, PSPH, ZCCHC4, TRDMT1, CYP7A1, ATF2, UBE2K, ABCA11P, PRPF18, RAN, PPP3CC,
TMEM184C, CGRRF1, PGGT1B, ARL1, GKN1, SNX3, ATF1, CCDC121, ZSCAN5A, SMAD5, CENPI, CMC2, RP2, SETMAR, FAS, CCNE2, HIKESHI, VEGFC, RNGTT, STAM, ALKBH1, MED27, AP1AR, AIMP1, ATP5MJ,
NEK4, MSANTD2, ZNF140, RABGAP1L, BCAP29, MORF4L2, GMFB, BMI1, SUPT7L, PAK1IP1, GLRX2, TMED2, RABEPK, STAG1, SLC39A9, CBLL1, SPTLC1, RAB40A, NXT2, FPGT, RPS27A, EXD2, ATP6V0A2, GPR85, ANAPC10,
GPR65, USP46, RAB33B, GLT8D1, COQ2, MIS12, PFKFB2, CDC7, INTS12, ZNF202, MED7, ATRAID, AIRIM, G3BP2, RLIG1, STX12, THNSL1, HDDC2, MTERF1, TIPIN, DHFRP3, CHMP3, ACOX3, PRPF39, EMC6,
UGGT2, C10orf88, FGF12, RPS13, HK2, HPRT1, GPN3, SRSF3, MAGOHB, BMP2K, NXPE3, DBR1, SEPHS1, PURG, THAP9, ZBED8, PTER, MACIR, LIG4, ZKSCAN5, RFC5, AZI2, MYL12B, KPNA4, APPL1,
RBM12B, ZNF234, SMIM7, PAPOLA, ACSS3, ACTR8, HAT1, CASD1, BLVRB, SLC25A17, TMX1, MBNL3, CYP20A1, LYPLA1, ZSCAN12, PKDREJ, AMD1, PUS7L, RNASEH2B, CASP9, TOGARAM1, SLITRK5, MED13L, AP4S1, RPP40,
TSPYL4, BCAS2, LIN7C, B3GALNT1, TMEM33, SCN3A, YIPF4, ASMT, BLZF1, CDH18, NT5C2, HERC3, MINDY3, HCFC2, ZNF189, GIN1, ACTR2, BRCA2, ARG2, PRPS1, SLC26A4, GPR183, MRPL20, ZNF468, TASOR2,
POP5, CRIP1, COX11, NOC3L, NR1D2, NOL11, ZNF571, NOVA1, ZNF37BP, IMPACT, MAGI2, AP4E1, CD177, MTHFD2L, LAMTOR3, EIF1AX, CCT4, PIGH, ZNF45, TRIP4, WDHD1, DSN1, GLRX5, GALK2, JUN,
RPS27, RPS4X, SPRYD7, ABRAXAS2, NGDN, ANKRD1, BBIP1, RAD52, COX6A1, UBE2N, MAGEA4, DHX15, ZBTB1, RERGL, VPS50, RABIF, SDHAF3, CEP83, MGAT4C, PHYH, RB1CC1, GPALPP1, PARG, PJA1, PTPN11,
PPM1B, ODR4, NDUFAF4, IPO5, RPL9, ZFP37, KITLG, SEC61A2, RETN, SENP7, BET1, COX17, PDP1, KIAA0586, ITGB1BP1, PTGES3, MTAP, BBS10, RINT1, MGAT2, BBS7, UPK3A, TMEM254, TCEAL9, WDR45B,
ACADSB, RAB7A, LIN7A, SNHG20, MANEA, DENND4A, LINS1, NDUFA5, PHLPP2, KCTD5, METTL18, LYPD3, CDY1, SNX24, IPCEF1, H1-0, EEF1E1, BMP2, COPS3

Decreased expression (291):
CEP250, NCR2, SLC26A6, BLMH, CD81, AMHR2, ASF1B, HSP90B2P, MXD3, ITGB5, CKAP5, DRC4, SFTPC, SEC62, INTS1, PZP, FCN3, RAD54L2, PODNL1, PRSS21, PCDHA3, SLC5A5, STK25, ERBB3, SNED1,
ILKAP, PRRC2A, KIAA0040, INO80D, HSF1, GRM4, TROAP, PA2G4, KMT2A, HTATSF1, MUC5B, PLXND1, LMTK2, PPIG, DENND1C, PEX2, BRD7, DIPK2B, CCNP, CPNE7, PSMD1, AATF, DNAH6, MGP, TNK2,
TEX28, MATN1, KIFC1, MEGF6, PRODH, PIK3C2B, GADD45B, CYP2D7, CTSD, TMEM74B, CLEC1B, OR2S2, LIG1, PYGB, IL19, EIF4G1, JAK3, IK, EVPL, SSTR4, AAAS, TRIM26, TRMT2A, CAMKV, PTGIR,
SYT13, EDC4, NXPH3, BLTP2, SH2B2, ANKMY1, SNRPA, UCP2, EPHB3, C8B, AEBP1, GRAP2, DOC2B, HSPB3, CELF1, FBXL6, CEP131, DCAF15, TSNAXIP1, LDB1, BGN, PPDPF, SIGLEC9, TMEM176A, CHD4,
SART1, GJA5, KIF3B, SIRT6, CAPN10, AVPR1B, TAAR5, INPPL1, MPL, ADAM11, GP9, CNTN2, CDC25B, ZFHX3, FSHR, EFHD1, GAA, SIL1, MAP4K1, PRAMEF11, ESPL1, RNF39, CHRNB2, MGLL, CENPF,
PAQR6, INCENP, FLOT2, CHRM4, DNAI1, CLN6, EVX1, SDC3, CLDN17, SBNO2, PRR36, SLC13A4, CELSR1, PTPN6, NKAIN1, PROP1, ASCL3, PUM1, DCTN1, DNAH2, SLC38A1, DHX8, CASR, ISYNA1, DAPP1,
SHOX, SFTPA2, CLEC4M, ADGRL1, HNRNPA0, TMEM176B, GPR137, SMCP, PRR14, ALDOA, PAX7, REEP2, HAUS2, MICAL3, OR2C1, CNTFR, VCP, BTBD18, LRRFIP1, ENTPD6, SIT1, CACNB1, DLEC1, PPIL2, SRRM2,
CACNB3, ZIM2, RDH16, ZNF507, UNC93B1, CC2D1A, CTDSPL, ZNF446, HDAC11, ZDHHC24, TMEM143, HIPK2, SPAG8, LENEP, ACVRL1, ZNRF4, HCFC1, TSPO2, LGALS9, TMEM132A, PGLYRP4, IL23A, OVOL1, GMIP, SYN1,
RUNDC3A, ZNF611, ATXN8OS, ZNF3, ECH1, TEKT2, PHACTR4, GRINA, SHBG, GPR31, SLC22A14, ROS1, GRPR, AP2A2, ADAM20, DHX58, PRSS22, C4BPA, DNAH3, XRCC1, PPP6R1, PRKACA, AP2B1, SLC10A1, API5,
YIPF3, GLS2, PASK, TMEM140, IFIT3, ATG9A, GRIN2A, MARCO, ZNF160, SEC14L1, AMBRA1, DNAAF1, PLEKHA6, SMARCC2, ETV5, CUL9, CSNK2A2, CXXC1, ABCD1, TRIM31, DCAF7, RAD23A, HTR3B, ZNF337, SUPT5H,
DNAAF8, FETUB, LAMP3, PRORP, ZC3H3, C6, HIP1, NTS, PTDSS1, ARID1A, PLXNB1, CYP4F2, CSK, SDHAP1, GPC1, HHLA1, IMPDH1, KLC2, BMP15, TCOF1, GAS8-AS1, BAZ2A, AMH, ABCB4, GPR107,
PPME1, TEDC2, PRAF2, DMBT1, CELSR2, SPMAP2, CAV3, RGS14, CEACAM21, PRR11, HTR1B, LGALS14, MLN, CYB5R3, TMPRSS6, PDE6G
